# CPC003 HCC515 24H-nsc 3852-10.0

Organism: Homo sapiens
Source: Enrichr library LINCS L1000 Chem Pert
Set type: genes differentially expressed after treatment with a drug or compound
Resource: https://clue.io/

Up-regulated or higher (93):
KRT10, ERLIN1, SYNGR3, EPS8, CCND2, ABCG1, HNF4G, PPP1CC, UBQLN2, BMP7, GAPDH, CD93, PRR14L, APOBEC3B, CAPG, CDHR1, PDK3, PNLIPRP2, HEMK1, ABCA1, GHR, CEP76, ABAT, ERGIC3, CRELD2,
ANKRD12, APOBEC3A, LOXL1, H2BC8, IL6ST, PKP3, PMAIP1, GNRHR, ALOX5AP, LOX, CAT, C6orf62, SPACA9, FAM131B, ADAM12, MAP2K2, HSD17B11, CASKIN2, MAGOHB, IDUA, BNC2, SH3BP5, JPT2, CENPN, CYP1A2,
TMEM109, CLN3, OGT, HTR5A, CCR9, NPBWR2, APOE, CDC40, AKAP13, POLD4, ALDOB, AMZ2, LAP3, EP300, XPNPEP1, AMT, CDH3, CCKBR, INO80B, TMEM258, PMP22, ACVR1, SLC27A3, LYRM1, ENDOU,
ASRGL1, BAP1, PHGDH, MVB12B, HDGFL3, POGLUT2, CD81, AQP1, ESR1, AMDHD2, FUT1, PMM2, HUS1, PMS2P5, OSBPL7, PTK2B, CANT1, KIF5B

Down-regulated or lower (73):
- ATP6V0A2 (ATPase H+ transporting V0 subunit a2)
- SPAG7 (sperm associated antigen 7)
- ZSCAN18 (zinc finger and SCAN domain containing 18)
- ZSCAN2 (zinc finger and SCAN domain containing 2)
- COPE (coat protein complex I subunit epsilon)
- ZNF79 (zinc finger protein 79)
- OLFML2B (olfactomedin like 2B)
- APOA1 (apolipoprotein A1)
- AVEN (apoptosis and caspase activation inhibitor)
- OXCT1 (3-oxoacid CoA-transferase 1)
- ZNHIT6 (zinc finger HIT-type containing 6)
- GAPDH (glyceraldehyde-3-phosphate dehydrogenase)
- BCLAF1 (BCL2 associated transcription factor 1)
- CD84 (CD84 molecule)
- CNTLN (centlein)
- CLCNKB (chloride voltage-gated channel Kb)
- ANAPC5 (anaphase promoting complex subunit 5)
- HDGFL3 (HDGF like 3)
- EPRS1 (glutamyl-prolyl-tRNA synthetase 1)
- CALM1 (calmodulin 1)
- BNIP1 (BCL2 interacting protein 1)
- CCNH (cyclin H)
- ZNHIT2 (zinc finger HIT-type containing 2)
- CLPP (caseinolytic mitochondrial matrix peptidase proteolytic subunit)
- RPN1 (ribophorin I)
- DPT (dermatopontin)
- ZSWIM1 (zinc finger SWIM-type containing 1)
- ADAMTS7 (ADAM metallopeptidase with thrombospondin type 1 motif 7)
- CFAP298 (cilia and flagella associated protein 298)
- COL8A1 (collagen type VIII alpha 1 chain)
- ELOC (elongin C)
- CALU (calumenin)
- CRYZ (crystallin zeta)
- PRUNE1 (prune exopolyphosphatase 1)
- ACTR8 (actin related protein 8)
- ABHD5 (abhydrolase domain containing 5, lysophosphatidic acid acyltransferase)
- WIPF2 (WAS/WASL interacting protein family member 2)
- NUP188 (nucleoporin 188)
- COPB2 (coat protein complex I subunit beta 2)
- DDO (D-aspartate oxidase)
- KCNA2 (potassium voltage-gated channel subfamily A member 2)
- BLNK (B cell linker)
- ZNHIT3 (zinc finger HIT-type containing 3)
- HESX1 (HESX homeobox 1)
- AMOT (angiomotin)
- ARFIP1 (ARF interacting protein 1)
- ATF4 (activating transcription factor 4)
- ZNF783 (zinc finger protein 783)
- PPIA (peptidylprolyl isomerase A)
- HBB (hemoglobin subunit beta)
- EGFR (epidermal growth factor receptor)
- DPYD (dihydropyrimidine dehydrogenase)
- DAXX (death domain associated protein)
- BTN3A1 (butyrophilin subfamily 3 member A1)
- NMT1 (N-myristoyltransferase 1)
- COMT (catechol-O-methyltransferase)
- ARPP19 (cAMP regulated phosphoprotein 19)
- HROB (homologous recombination factor with OB-fold)
- SKIC2 (SKI2 subunit of superkiller complex)
- BBIP1 (BBSome interacting protein 1)
- ERBIN (erbb2 interacting protein)
- ZNF787 (zinc finger protein 787)
- GM2A (ganglioside GM2 activator)
- EIF5A (eukaryotic translation initiation factor 5A)
- IHH (Indian hedgehog signaling molecule)
- KCNA10 (potassium voltage-gated channel subfamily A member 10)
- DHRS2 (dehydrogenase/reductase 2)
- ASB1 (ankyrin repeat and SOCS box containing 1)
- APRT (adenine phosphoribosyltransferase)
- ARHGAP33 (Rho GTPase activating protein 33)
- NRG1 (neuregulin 1)
- CRK (CRK proto-oncogene, adaptor protein)
- TMED10 (transmembrane p24 trafficking protein 10)
